Organism: Homo sapiens
Source: Enrichr library RummaGEO DrugPerturbations 2025
Set type: genes differentially expressed after treatment with a drug or compound
Resource: https://rummageo.com/

Up-regulated or higher (931):
RGS9BP, SLFN5, SYCE2, STARD9, WDR19, PLGLB1, SPRED2, PPM1M, STOML1, FBXL20, HEMK1, FRAT1, DDX60, TBCC, TMUB2, NFE2L1, BNIP3L, GIGYF1, ADA2, TMEM175, ST3GAL5, CIITA, TP53INP1, TAPT1, RRAGB,
JMJD7-PLA2G4B, STK36, OR52E4, PAQR8, HAUS4, ACAD11, NKPD1, BOD1L1, ANKZF1, SLFN13, CDK17, KLHL24, CDS2, PIGU, PPM1A, NUMA1, QSOX2, LRRC41, RNASE10, ACSF2, BMF, HLA-DMA, RBL2, IKBKB, ALS2CL,
ESR1, GAB2, GPR18, UTY, WASHC4, TRAPPC6A, NFAT5, UNKL, CLEC20A, TMEM108, HLA-DQA1, DDX17, MBD6, ITGA6, COL7A1, VGF, COL6A3, KLF12, ANKRD30B, TSPAN8, ESRP1, TRIM73, MVP, ACOT2, EFCAB13,
FAM167A, SOS2, GABBR1, SERINC3, IFT80, CASD1, IL3RA, PDGFRA, ABCB4, SUSD6, TMEM18, LRRC23, ARRDC3, NEDD4, ARPP21, RSPH1, USP25, ZCWPW1, MYO1G, LNPEP, KRCC1, TTC21A, ZNF862, GEMIN8, PDE6G,
PABPC1L, NIT1, RAB24, PHC3, TEP1, KDM3A, STX16, BBS1, HSBP1L1, FNBP4, GOLGA8O, NCOA7, TNFRSF14, GRIK5, ZNF791, RGS8, DNASE1, ZNF585B, DNAAF9, WBP1L, STK10, CACNA2D3, DIP2A, CBX4, GDAP1L1,
ARHGAP25, SPATA24, SYNE1, ZBTB14, FCRLA, TMEM41B, TMIE, TCEA1, SH3BGRL, FGD3, PHF21A, MAP3K12, POLD4, MOB3A, DDIT4, USP48, ZNF181, HBP1, LEMD2, REST, PPP1R18, MYL5, PSD3, CLCN4, GRIPAP1,
ETV5, SH3BP2, DYNC2I1, STC2, NOD2, ACP5, YPEL2, NPAS1, PXDN, AGO4, NBDY, ACRBP, ACAD10, DSCAM, KLHDC7B, IFT140, ATF7IP, UBA7, LOC107987479, RXRA, BMPR2, SORL1, JAK1, MPV17L, CLIP3,
KMT5B, TTBK2, ZIM3, GCC1, SEPSECS, OGA, USP20, TGIF1, C2orf92, PTTG1IP, PLPP6, PTEN, GBP4, PNPLA7, DNAH1, TSPEAR, OR2M3, NHLRC3, FBXO11, TMEM218, DGKA, ERBIN, OBSCN, ZNF667, TMTC1,
ZMYM5, OGT, PTGDR, MCRIP1, TK2, SLC43A1, IQSEC2, NT5C2, NLK, R3HDM2, METTL23, ABHD4, MEF2A, GLT8D1, RAD17, ZNF217, ZFYVE26, SUPT7L, CD37, FTCD, ZMAT3, ANO6, TSPYL4, ZMAT1, DMGDH,
LMLN, IRS2, ACBD4, SPPL2B, MICAL1, OPHN1, IL17RA, DMTF1, SDC2, CALCOCO2, SLC2A11, EPS15, TPM2, HOXB3, JUND, JDP2, BTN3A1, PGGHG, TAPBPL, NEK8, MSH5, PLEKHH3, MYO7B, SLC38A2, ANKRD11,
ZNF83, LAIR1, IDUA, TGOLN2, PCMTD2, MUC6, LGR5, PHYKPL, GOLT1A, C22orf23, NBPF12, KDM6B, SOCS4, ZNF780B, HEXD, KCNH8, DDIT3, CALCOCO1, OR52H1, KLHL6, SFXN3, SECISBP2L, RIBC1, AP1G2, HMGCL,
NFKBIL1, H1-0, ZNF606, ARL5C, BSDC1, COL9A1, ZNF772, LIPC, BTG2, PCBD2, PNOC, NPIPB13, PEDS1, SH3YL1, IL2RG, BRD1, PGF, ZNF266, CREBRF, DENND5A, VLDLR, TMEM79, MUC20, ALDH5A1, PTPDC1,
TMEM230, PCMTD1, BACH2, IRF9, SUN2, ATM, RAB5B, TERF2, CYP4V2, PLEC, NPIPB7, TBX19, BPTF, ZNF559, SARS1, MDM4, ISG20, HLA-E, SEPTIN1, TMEM181, ARSG, HLA-F, CPEB2, S100PBP, RGL2,
SLC6A9, ZNF26, NLRP4, CDKN1B, ERLIN2, SRGAP2C, SETX, KBTBD2, SENP7, DDAH2, AGBL2, SPOCD1, TSPAN31, VMAC, ZNF195, SOX6, NRSN2, PSPH, XPOT, NUP210L, MYO15B, MORN1, BCAS3, KCTD7, MPL,
ABTB1, THBS3, C6orf141, RNF214, GLG1, CARD8, TRAF3IP2, LRRC8C, SYTL1, SMAD7, TRAPPC10, ADPRHL1, WDR45, COG4, BTN3A3, CCNG2, KRABD2, MAPK8IP3, DTNA, SCN4A, ENPP2, CFLAR, TASOR, L3MBTL1, MC1R,
TP53BP1, ERN1, SLC25A45, DNASE2, CCPG1, STARD5, SEC31B, RCBTB2, RIMS3, PSAT1, WARS1, RNF103, LITAF, ADAMTS13, C6orf62, TAFAZZIN, YPEL5, KIAA0319L, GOLGA8A, MYBPC2, ANO9, RCSD1, TUBA8, BLTP1, PROCA1,
PARVG, NICN1, ZSWIM8, WBP1, BRSK1, KIAA0825, ABCD4, LEPROT, SLC44A2, JMJD1C, HLA-DMB, GPR135, MYO18B, SELPLG, KCND2, ATP11B, ZBTB37, CLASP1, BHLHE40, ZNF7, PPP1R16B, CTSK, HIPK3, PDE1B, ARAP2,
ZNF34, SETDB2, DOK7, TMCC3, ZNF345, PXK, KLLN, MLLT6, PHYHD1, CYRIA, SPRY3, TRIM45, COL11A2, HLA-DQB2, BTBD9, ATF5, SLC12A6, PDZD7, RABL2B, SLC5A10, ANKRD24, ZNF623, MTMR3, SNX19, RGS16,
INHBE, HAPLN3, TBC1D20, SPG11, TLE6, IQCE, CYP2R1, PHYH, TNFRSF1A, SLC48A1, ERVV-2, NCKAP1L, ASNS, FLCN, BTNL9, LGALS1, SLC24A1, RAP2C, DUSP22, P2RX7, TSG101, ENO3, VEGFA, BBS2, PNRC1,
HLCS, CEBPB, UBALD2, AMZ2, RNF44, ZBED8L, WFS1, MED13L, LIMCH1, ZSCAN30, DNAJC4, TRIM52, IKZF2, GALNT6, FAM219B, RBM38, ZNF554, DMXL2, PPP1R15A, ZNF558, WDR97, ELOA2, APOL6, GRAP, PRDM2,
PMVK, MFGE8, CHD3, HLA-A, CD72, NFATC4, POLI, CARS1, TTLL7, COL9A3, MAP1LC3B, EIF5A2, SIRT3, ATL3, CSAD, HLA-DPA1, VPS13C, PLA2G6, ARSD, SEC14L6, ARL2BP, TP53I3, XNDC1N, CDK13, STRADA,
STK4, OPTN, UBAP1L, ZNF655, GTF2IRD2B, DMPK, FBXO10, CLIC4, RHOQ, BBC3, KMT2C, SLC25A35, ATXN7L3B, MAN1A1, MMAB, PODN, HEXA, ACAP1, CLBA1, KIF21B, PDE4B, TXNIP, HERPUD1, RASAL3, ZNF740,
FBXO15, EZH1, HDAC6, AMT, AKAP8L, FYRD1, YPEL1, NPIPB5, DMXL1, CHKB, C3orf18, DBN1, MZF1, PRAP1, FAN1, KLF7, CASP10, KHNYN, IL16, CD79A, FCGBP, MMP28, TAS1R3, INHBC, CSRNP2,
ZNF75D, CTSO, PDE4D, AJUBA, RNF24, CACNA1A, ANAPC16, EEF1AKMT2, AARS1, CEP120, ARHGAP9, GARRE1, GPSM3, CHD6, TMEM91, HLA-DRB1, GRB10, PNKD, CLHC1, CCDC15, ZNF774, ADGRG5, SLC8A2, LLGL1, FNIP1,
SYNGAP1, ZFP36L1, CD68, RALGPS1, EXD3, RAPGEF3, CDPF1, CXCR4, PPP1R3E, PRKAR1A, KMT2E, KMT2A, PLCG2, SERINC1, PRAG1, OR8H1, ERVW-1, HLA-DRA, ZNF333, RNF170, USP40, TRIM66, RBPJL, TBC1D3K, CCDC154,
IZUMO4, UVSSA, ZFP90, ATOSA, VPS8, CCDC187, GPR85, CLDN15, DOCK11, BCL2L10, NEIL1, SIRT5, CEBPG, NLGN3, COL20A1, ZNF318, PBLD, GSK3B, ZFAND3, VHL, STAT2, RAB30, SSH1, ULBP1, HRK,
CDK19, BBX, AKIP1, ZNF84, CCNDBP1, NEK9, YBX2, N4BP2L1, SATB1, ZSCAN18, CPLANE1, NPIPB2, PARP6, TSC22D3, PDGFA, SKIL, ZNF549, SLC7A8, ZBTB18, RFX3, RBCK1, RTN3, ZNF577, MLLT3, GTPBP2,
RETREG1, HLA-DRB3, NPIPB15, SLC35E2B, ARHGEF6, CCDC127, ZHX2, ZNF605, MANBA, ADRA1A, SEPTIN9, NBPF10, SYNRG, ARHGAP15, SUGP2, ZAR1, ZNF608, GFI1, ARMCX4, GOLGA6L9, UBE2H, JMY, ARHGEF25, PDXDC1, DET1,
TNFRSF10B, RIOK3, MSRB2, HP1BP3, C5, ETS1, SMIM14, ZNF561, RFFL, DEGS2, PBXIP1, CNTNAP1, PHC1, ZNF875, FHIP2B, ARHGDIG, EDEM1, ANPEP, TUG1, ITGA7, SNN, ITIH4, DOP1A, CYTH2, PIGG,
LMAN1L, TMC8, EPG5, BIRC6, REC8, BCL11A, VEZF1, CBX7, NPY, RNF187, ZC3H6, UTRN, ZBTB46, ARHGEF10, PCK2, HECA, SAMD9L, RENBP, CEP89, ZNF397, UBE2W, NCOA3, ZEB2, TRIM22, CTIF,
AAK1, YIPF4, ZCCHC8, DHRS2, CLCN3, DRC7, SNTB1, BTG1, RIPOR2, RBM5, KCTD18, IRF7, AVIL, ANGPT2, PSEN1, MAN2C1, YPEL3, LMBR1L, NLRP6, RECQL5, SLC7A11, TMX4, NBR1, ZNF674, PRNP,
KLF6, SLC38A1, SLC2A3, CCBE1, DGKD, PARP8, KLHDC2, H1-10, SDCBP, ABCA1, CYP2D7, ZNF274, BOLA1, HMCES, ENTPD6, GSDMB, PCDHB14, OSBPL2, SLC3A2, OGFRL1, RHEBL1, ENTPD4, RASSF9, MARF1, PCDHA4,
FMNL3, WIPF1, SFTPA2, ZBTB7B, PRMT8, BAZ2A, DRD4, BRWD1, ZMYND11, ZNF76, SESN2, ANKS4B, ATF3, EML6, HPS4, NIPBL, GFRA1, ZNF699, TSSK4, ASAH1, CDC42BPA, BICRAL, DLK2, TTLL3, MXD4,
ALDH2, PPIP5K1, TBCEL, MAPK8IP2, CHAC1, MILR1, DDX60L, ITGA1, SLC35F5, ZNF439, CCDC92, WDFY1, ING4, VPS54, PABIR3, HCLS1, PACS2, BLNK, STIMATE-MUSTN1, TTC17, ELL3, NOP53, NRIP2, RAB3GAP1, P2RX1,
LYST, REV3L, STX17, HLA-DOA, CRTAC1, BTLA, MIOX, MYBPC3, TRIB3, NLRP1, ENOSF1, GLI1, FAM227A, ASS1, ANKRA2, TMEM266, GAS6, ASAH2, KDM5D, NHSL1, IRF1, YJU2B, KDM4A, WDR27, DORIP1,
APOLD1, OSCAR, CLIP1, TMEM128, CPT1B, DCT, ADGRE2, SPATA20, NPHP3, ASH1L, LBHD1, MXD3, BTBD8, SLC27A1, SLC6A16, CEP192, SEL1L, COXFA4L2, ZKSCAN1, SLC34A3, CAPN3, LTBP4, CTDSP2, GOLGA1, FANCF,
CD19, PDCD4, LYSMD4, CALML6, LRRC56, RNF19B, HAPSTR1, RASAL2, INTS3, FBXW4, ADARB2, ID4, MRNIP, GPCPD1, MXI1, TMEM268, CCNL2, PRKD2, TRANK1, CCR9, ZNF81, PRKCZ, DCAF8, HLA-DRB4, KCNH3,
PARP15, EVC2, LIMS4, IARS1, SPPL2A, RCOR3

Down-regulated or lower (407):
RRM1, C1QBP, NUP85, IMMT, TMEM14A, NPR2, BLM, PIK3R3, WDR77, POLR2C, MAPRE1, LRRC59, TACR1, CHORDC1, CYP51A1, HNRNPA0, USP32, METTL13, GSTP1, TOX4, PRIM2, MACROH2A1, MCMBP, CALM3, CCT3,
EIF4H, MPP2, SPATA13, RFC3, RFC5, ECI2, PDZD2, KPNA3, ABCF2, CAPRIN1, SOD2, CCDC117, MANF, SF3A3, PSMB3, EIF2AK1, ATP5MC1, FTSJ3, NUP43, OXCT1, AK1, SLC25A19, RAD23B, STT3B, REXO4,
NABP2, PRDX3, TPM4, RUVBL1, FKBP11, CSE1L, EPB41, PSMA1, YWHAQ, PSME3, FUS, KDM1B, NOP9, IGLL1, P4HB, KARS1, CDC25A, KDELR2, IDE, DUSP14, NRDC, NAA50, PDIA4, CYTH4, DNAJC11,
ENO1, NSDHL, LAS1L, SLC25A15, CRELD2, MFSD2A, PCMT1, ST13, SEH1L, AK4, PFKM, FKBP2, DHX33, CCT4, SFXN1, URM1, NAF1, MCL1, ID3, PPA2, POLR1F, UBE3C, TICRR, YARS1, PARP1,
SPINDOC, MEMO1, CCT7, HAUS7, ALDH18A1, AURKB, DLAT, HNRNPK, DHX9, HDAC9, ANAPC7, GCSH, PPA1, PRPF4, ACSL3, EIF2S3, HSPA8, HYOU1, FGD6, PRPS1L1, GRWD1, ARF1, DYRK3, VDAC2, FAM3C,
SSRP1, SLC29A1, FAM111B, HNRNPAB, MCTS1, MRPS7, GBE1, POLR1B, CDK2, LMAN1, UQCRC2, NOL11, DDX24, MOGAT2, EBNA1BP2, DHX35, MRTO4, PIGW, NUP93, GINS4, FBXO33, VPREB1, PCDHB11, PALM2AKAP2, MRPL20,
PPM1G, PRMT5, LIMS1, NME2, PSMD1, SF3B2, SLC39A14, XRCC6, BUB1, HSPA5, FBL, SUCLG1, PPIA, NAT10, LAMTOR2, NNT, CTPS1, CHAF1A, HILPDA, SPAG5, FN3KRP, PHB1, CDCA5, RPIA, EEPD1,
WASHC5, DDX23, SLC9B2, HNRNPM, LRRC58, DMAC2, SAE1, BCL2L12, NUTF2, FASTKD5, LSM6, NCAPH, SMN1, SRRT, CASP1, SRSF9, COPS3, MBNL1, SART3, MCM3, NUP205, MICOS10, RPS13, POLE2, G3BP1,
PGK1, ARF3, DIAPH1, FKBP1A, PPP2R1B, THOC3, MRPL37, INTS7, RPS2, FABP5, PITHD1, RAB7A, UBE2G1, YWHAG, ICMT, DIAPH3, TOMM22, LYAR, BRMS1L, EIF4G2, EIF4A1, PCNA, SPPL2A, DDX19A, TRIP13,
RPUSD4, PYDC1, SQLE, GMPS, GHITM, RRM2, GEMIN5, CHI3L2, PHGDH, NCAPG2, YBX1, NUDC, MSMO1, PUS7L, LYZ, MRPL39, SFPQ, TMEM70, SRSF2, SUPV3L1, NOP56, NOLC1, CDC37, ELOVL6, TPI1,
MCM6, EIF5AL1, SURF4, WDR46, LDHB, SRRM1, CTSC, SLC35F2, HSPH1, MCM10, WDR3, SLCO4A1, PRMT1, NUP62, BUB1B, MRPL15, CLPTM1L, TTI1, LMNB1, LRPPRC, UMPS, STIP1, UBE2J1, CTCF, ADI1,
AHSA1, EIF2AK2, GCFC2, NOP2, APEX1, NAA15, HNRNPD, MCCC2, ISOC1, USP14, PEBP1, POLR1A, CDCA2, TRUB2, ATP5F1A, DOLPP1, LDHA, TYMS, PIM2, VDAC1, HEATR3, IFT25, USP7, TRAP1, PDIA3,
CUL4A, PRMT3, PRPF38B, TFRC, MUSK, DPH2, FDFT1, PM20D2, MCM7, RBBP4, DDOST, BCL2, PSMB2, MRPS9, VKORC1L1, NSUN2, WDR4, FEN1, HSPA4, EIF4EBP2, GSPT1, RRP1B, CCT5, PCLAF, BZW2,
PSMA5, TOMM6, GRID1, MCM4, RANBP1, CDC6, CDCA7, SEPTIN6, NCAPD3, HMGCS1, UBQLN1, NAAA, SH2D5, HSP90AB1, SDHB, BIRC5, NDUFA8, HDAC1, MYB, SETD3, SEC13, KPNB1, PSMD2, IDH3A, ARF6,
KCNS3, XRCC5, ACSL4, IMPDH2, LDLR, CAND1, PSMD11, CALR, MTCH2, NLN, NDUFS6, TSR1, PPAN-P2RY11, PKM, SORD, MTHFD1, PPP6C, RCC1, POLR3G, ASF1B, HNRNPU, ETF1, U2AF1, PAICS, SCD,
PES1, IPO5, RAB8A, OXA1L, RTF1, CORO2B, GFM1, ERCC6L, EARS2, YKT6, ANKRD27, RBMX, BLMH, WDR5, NOP14, JPT1, MRPS27, PDIA6, TEAD4, IPO11, INSIG1, GINS3, TXNDC5, PTPN11, PPIF,
CCT6A, TOE1, NDC1, HELLS, ARL5A, TCP1, KDM1A

Gene set: GSE169152 5 V 7 IBRUTINIB HUMAN
Study: GSE169152
